Rat femur 6 weeks vs 52 weeks GDS509 aging:263
Rattus norvegicus, Enrichr library Aging Perturbations from GEO

Study: GDS509
Set type: genes differentially expressed between older and younger samples
Resource: http://www.ncbi.nlm.nih.gov/geo/

Up-regulated or higher (383):
Acadl, Acadm, Acta1, Actg1, Ahnak, Aifm1, Akr1a1, Akr1b1, Akt1, Aldh7a1, Ampd3, Ankrd1, Anxa2, Aph1a, App, Aqp1, Arf4, Arf6, Asb2, Asph, Atic, Atp1b3, Atp5mc1, Atp5pb, Atp5pd,
Bax, Bcat2, Blmh, C1qbp, Cacna2d1, Calm1, Calm2, Calr, Calu, Canx, Cavin3, Ccl2, Ccng1, Cct3, Cd200, Cd36, Cd59b, Cd63, Cd9, Cdc37, Cdc42, Cdk1, Cdk4, Cdo1, Cebpb,
Clec11a, Cltc, Clu, Cnbp, Copb1, Copb2, Cops7a, Copz2, Cox5b, Cox6a2, Cox7a2, Cox7a2l, Cox7b, Coxfa4, Crp, Cryab, Csde1, Ctsb, Ctsl, Ctss, Cyc1, Cycs, Cyp4b1, Dapk2, Dbi,
Ddx21, Ddx39a, Ddx3x, Decr1, Des, Dmbt1, Dnaja2, Dut, Ece1, Eef1a1, Eef1a2, Eef1g, Eef2, Eif2b2, Eif2s1, Eif4a2, Eif4g2, Elob, Eloc, Emp1, Ercc1, Fabp4, Fabp5, Fat1, Fgfr1,
Fhl2, Fkbp1a, Flnc, Gabarapl2, Gadd45a, Gas5, Gdi2, Gja1, Glul, Gnai3, Gng5, Gpc1, Gpx1, Gpx3, Gpx4, Grb10, Grina, Gsta1, Gstp1, Gtf2a2, Gyg1, H2az1, H3f3b, Hdlbp, Hmgb2,
Hmgcs1, Hnrnpa3, HNRNPA3-PS1, Hnrnpf, Hprt1, Hsp90aa1, Hsp90ab1, Hsp90b1, Hspa5, Hspa8, Hspa9, Hspb1, Hspd1, Huwe1, Hyou1, Ibsp, Id3, Ifitm3, Il6, Itga7, Jup, Klc1, Klf4, Klhl41, Kpnb1,
Litaf, Lmna, LOC100233206, LOC100361259, LOC100361879, LOC100362049, LOC100362110, LOC100363106, LOC100363434, Rps24l7, LOC100364212, Rpl19l4, RT1-CE15, LOC100366233, LOC361942, LOC499355, Rpl23a-ps20, Lrrc59, Mapk3, Mapk6, Mcm6, Metap2, Metrnl, Mgp, Mgst2,
Mgst3, Morf4l2, Mpc1, Mrfap1, mt-Atp6, mt-Co2, mt-Co3, mt-Cytb, mt-Nd2, Mt1a, Mt2, Mtch2, Mybpc1, Myf6, Myh6, Myh7, Myl1, Myl12a, Myl3, Myog, Nckap1, Ndrg2, Ndufa5, Ndufa8, Ndufb2,
Ndufb4, Ndufb9, Ndufs5, Neb, Nedd8, Nexn, Nme1, Nme2, Nnt, Npm1, Nrbp1, Nucb1, Nucleolin, Oat, Oaz1, OLR1696, P4ha1, Paics, Papss1, Park7, Pcna, Pcsk6, Pdha1, Pdia3, Pdia6,
Pdk4, Pdlim1, Pdlim3, Pgam1, Pgk1, Phb2, Picalm, Plin2, Plod3, Plpp1, Plpp2, Pomp, Ppia, Ppib, Ppp1ca, Ppp1cb, Ppp1cc, Ppp2ca, Ppp2r1a, Prdx1, Prdx2, Prkag1, Prss35, Psma2, Psma3,
Psma4, Psma5, Psma6, Psma7, Psmb2, Psmb3, Psmb4, Psmb6, Psmc1, Psmc2, Psmc4, Psmc5, Psmd1, Psmd11, Psmd13, Psmd2, Psmd4, Pth1r, Ptma, Ptp4a1, Rab10, Rab11fip5, Rab1a, Rab6a, Rabac1,
Rabggtb, Rap1b, Rbbp7, Rbmx, Rpl8l1, Hmgb2l2, RGD1562409, Rpl12l2, Cd36l1, Rhoa, Rnase4, Rpa3, Rpl11, Rpl12, Rpl13a, Rpl14, Rpl15, Rpl17, Rpl17-ps1, Rpl18, Rpl18a, Rpl19, Rpl21, Rpl24, Rpl26,
Rpl27, Rpl29, Rpl35, Rpl36al1, Rpl37, Rpl39, Rpl4, Rpl41, Rpl5, Rpl7a, Rpl9, Rpn1, Rps11, Rps15, Rps15a, Rps19, Rps2, Rps21, Rps25, Rps4x, Rps5, Rps6, Rps7, Rrad, Rraga,
RT1-Da, RT1-A, S100a10, Sdc2, Sec61a1, Sec61b, Selp, Serbp1, Serinc1, Serp1, Serpinh1, Sfpq, Sigmar1, Slc16a1, Slc25a11, Slc25a3, Slc7a5, Smpx, Sncg, Snrpel1, Sod1, Sod2, Srpx, Ssr3, Ssr4,
Stk10, Stmn1, Thbs4, Timm23, Tmed10, Tmed2, Tmsb4x, Tnc, Tnni1, Tnnt3, Tomm20, Tomm6, Tpm4, Tpt1, Tra2b, Trim54, Tsc22d1, Tuba1a, Tuba1c, Tuba4a, Tubb5, Txn2, Ubb, Ubc, Uqcc2,
Uqcrfs1, Uso1, Vat1, Vcp, Ybx3, Ywhae, Ywhag, Ywhaz

Down-regulated or lower (216):
Capns1, Thy1, S100a9, Sparc, Nfix, Cst3, Pmepa1, Tagln, Fyn, Rps26, Crispld2, Btg1, Fn1, Crtap, Cited2, Basp1, Myl6b, Nedd4, Sparcl1, Ceacam4, Capg, Loxl1, Tgfb1, Notch3, Rps16,
Tfrc, Tpi1, Lypd8l1, Pabpc4, Srgn, Bnip3l, Col5a2, Fhip2a, Gabarap, Col5a1, Capn6, Rps24, Defa5, Rps10, Actb, Cox4i2, RT1-CE16, Timp2, Slc25a5, Egr1, Eif5b, Tcn2, Rps3a, Bsg, Cnn3,
Arpc4, Mmp13, Kctd13, Pvalb, Cd81, Lgals1, Myl6, Gstm2, Hbb-b1, Gnas, Cyba, Gnai2, Jdp2, Sh3kbp1, Myh1, Aldoa, Acp5, Col1a1, Tnni2, Itm2b, Postn, Psme1, Igf2, H19, Lcn2,
Myh3, Rps29, Vim, Rbfox2, Rpl31, Hbbl1, Tf, Fstl1, Csrp2, Rpn2, Rab11fip3, Slc40a1, RT1-CE12, Apoe, Ctsk, Alox15, Wfdc1, Bgn, Dcn, Pstpip1, Auh, Arsb, Tmsb10, HBA1, Ftl1,
Map1lc3a, Gda, Hmgb1-ps33, Pcolce, RT1-T24-4, Fcgrt, Pf4, Klf6, Fabp3, Gal, Rps8, Plek, Uba52, Errfi1, Hp, Cxcl14, Tmem214, Zfp106, Rps23, Plekho1, Mmp9, F13a1, ZH16, Grn, Psap,
Atp2a3, Kiaa0040, Ckm, Col1a2, Slc4a2, Cstb, Copz1, Apoa4, Tnnt2, Eln, Itgb1, LOC687048, Septin5, Rps14, Igfbp3, Lox, Ccnd2, Myh4, Slc29a1, Myh2, mt-Nd4, Ca2, Alas2, Slfn2, Cpe,
Atp5f1b, Casq1, Itga2b, S100a8, Rpl28, Actc1, Rplp2, Atp6ap1, Ckb, Idh2, Mmp12, Cpd, Padi4, Fuca1, Mt3, Rps9, Mfge8, Ptp4a2, Anpep, Acta2, Rpl30, Dab2, Hba-a3, Spp1, Igfbp6,
Atp6v1b2, P3h4, LOC257642, Tpm1, Atp6v1f, Tnnc2, Tuba1b, Atp6v0c, Atp6v1a, Bglap, Eno1, Sdcbp, Fos, Ratnp-3b, Slc25a51, Gusb, Cd82, Np4, mt-Co1, Rpl6, Mmp14, B2m, Omd, Dlk1,
Atp2a1, Myl4, Col12a1, Myl11, Gns, Nupr1, LOC501503, Ywhah, Rpl36, Fth1, Csnk2b, Rpl22, Rplp0, C1qb, Fau, Rps18, Rack1
